BRD-A10420615_-666_A375_6.0_h_10.0_um
Homo sapiens, Harmonizome dataset LINCS L1000 CMAP Signatures of Differentially Expressed Genes for Small Molecules

Set type: small molecule perturbation
Association: gene-small molecule associations by differential expression of gene following small molecule perturbation
Measurement: gene expression by L1000 assay

Increased expression (55):
1060P11.3, AARS1, ADRB2, ARHGEF2, ARMCX3, ASNS, ATF4, ATP2A2, CA1, CARS1, CD55, CDK2AP2, CEBPG, CRELD2, CSTA, DDIT3, DDIT4, DNAJB9, EDEM1, EIF2AK3, FHL2, GADD45A, GFPT1, GLRX, HERPUD1,
HMGCS1, HSP90B1, HSPA13, HYOU1, IGFBP3, IGHD, IRF8, LRRC59, MANF, MBNL2, MTHFD2, MYC, NFIL3, NUCB2, PDIA4, PDIA6, PHGDH, RAD9A, RARRES1, SDF2L1, SEC24D, SERP1, SERPINB2, SLC33A1, SLC35B1,
SLC7A1, SLC7A11, TENT5A, VEGFA, XBP1

Decreased expression (9):
ALDOB, ATF5, DNAJB1, FABP5, GREM1, HSPA1A, HSPA8, MMP12, ZSCAN18
